# Topotecan (hydrochloride)_RPMI-7951

Organism: Homo sapiens
Source: Harmonizome dataset Tahoe Therapeutics Tahoe 100M Perturbation Atlas
Set type: drug perturbation
Association: gene-drug perturbation associations by differential expression of gene following drug perturbation
Measurement: gene expression by RNA-seq

Topotecan (hydrochloride) perturbation in RPMI-7951 cell line (Tahoe Therapeutics)

Increased expression (100):
STC1 CXCL8 GBE1 PLOD2 VEGFA TFPI2 FN1 HIF1A FAM13A P4HA1 STAT1 HNRNPU MCTP2 ESYT2 WSB1 MMP12 CEMIP NAMPT B2M RPS2 PTMA ATP13A3 BHLHE40 RPL37A PGK1
DDIT4 TIMP3 H1-4 BNIP3 HSP90AB1 IL1B GPCPD1 TRIO NGLY1 SPTBN1 KTN1 TMF1 HSP90B1 CLIP4 FMNL2 RPS6 YWHAQ TENT5A INHBA AGAP1 EYA1 XPO1 ZEB2 MT2A GOLGA4
ARL4C JARID2 ELL2 NAP1L1 EIF5B HLA-B EML5 YEATS2 SETD5 DSTN CDCP1 AKAP12 KDM3A PLEKHA4 ZMYND8 MKI67 RNF145 EGLN1 SUCO RPL11 SKAP2 FGFR1 SYNCRIP MYH9 KCNMA1
ANKRD11 ZBTB38 PNISR TPM1 WNT5A MTSS1 NPM1 NCKAP1 TAF15 ELP2 ANP32B CALR RPS8 HNRNPR PPP1R15A GYS1 ATP2C1 LUC7L3 IRAK3 PAG1 RPS12 SFXN1 PPME1 ZFR PRRC2C

Decreased expression (100):
GAPDH, VIM, CD44, POTEF, RAB7A, FTL, EGR1, LOC112694756, PKM, SERPINE1, UBC, TMSB10, RPLP1, PHLDA1, CLIC4, ANXA2, FRMD4A, ARIH1, PABPC1, RALY, ZBTB20, ACTN4, LDHA, ZSWIM6, VCL,
GLS2, ABL2, SVIL, FKBP1A, H1-0, NRP1, ANKRD28, SLC38A2, WWTR1, FOSB, PSD3, YBX1, RABGEF1, SEC31A, ANKRD17, EPAS1, SPRED2, HUWE1, ICAM1, KPNA4, PFN1, HSPA5, TGM2, FTH1, TBL1XR1,
HPCAL1, LOC102724023, INTS6, PPDPF, MAP1B, IQCJ-SCHIP1, RTN4, AFF4, LARP4B, ADNP, POLR2A, PTPRG, ZNF644, ZFP36L1, TAPBP, ASPM, GNB1, TXNRD1, MORF4L2, MAP1LC3B, HM13, FBXO11, SHISA5, VDAC1, EHD2,
NPTN, RPLP0, LGALS1, PEAK1, LOX, TMEM178B, TIMP2, ITGB1, SCD, BZW2, MYO1E, MARCKS, ARPC2, NCOA7, LAMC1, NDRG1, PHF14, S100A6, NPAS2, TPM4, PAX3, COPB2, EEF2, TNNC1, AGO3
